Set: amitriptyline-5453
Species: Homo sapiens
Database: Harmonizome dataset CMAP Signatures of Differentially Expressed Genes for Small Molecules
Set type: small molecule perturbation
Association: gene-small molecule associations by differential expression of gene following small molecule perturbation
Measurement: gene expression by microarray

Increased expression (100):
JCAD, JAKMIP2, METTL16, ITPR2, PTPN11, GPR25, HOXA10, KXD1, OPCML, OASL, MAPK7, H3C1, ATF3, UBXN1, SIGLEC8, IL24, TLR2, FEZ1, SULT1E1, C3, FOS, MUC3B, IFIT1, PLPBP, RNASE4,
CCNJL, XIAP, TBC1D22A, MORN1, HYAL3, KIF25-AS1, GUCY1A1, GRIP2, AQP3, OR1D2, KIT, PIK3IP1, KLF13, SLC35E2A, DKK3, NEB, EGR1, GJD2, EPHA1, AMPD1, TNFRSF25, RUFY3, ADAM17, S100A11, BAIAP2,
TRIM2, ANGPT4, BAAT, MDM2, OR7E24, TAF6L, CTDSPL, KLF2, ATXN2L, GPD1, SSTR4, MYL4, OPRK1, SNTA1, KCNK10, SYT13, TPH1, S100A7, MAFF, VN1R1, MAP4, ALDH1L1, RMND5A, SLC22A6, MIER2,
DUSP13B, SIGLEC7, ARHGEF28, PLEKHO2, BIN1, HMG20B, SYDE1, PLA2G2A, CFP, CHRNA6, FANCA, MINDY2, FOXI1, CSGALNACT1, GUCY2D, CADM3, B9D1, HOXA9, LAPTM5, MAPK14, ADORA1, STARD3, OR12D2, PCSK6, ETV5

Decreased expression (99):
A4GALT ABHD18 ACTG2 ARHGDIG ARHGEF6 C10orf88 CAPN15 CAPN5 CCNO CD82 CEBPA CFD CGA CILK1 CLCF1 CNNM1 COL4A5 CTDP1 CUZD1 DBF4B DCAF10 DDX6 DGCR11 DGKE DHX35
DOCK1 DVL1 DZANK1 EPB41L5 EYA2 FAAH FGL1 FKBP10 FLCN GINS4 GRAMD4 GUSBP3 H1-3 H2AC14 H4C1 IGFBP6 JRKL KCTD20 LHX6 LSM14B LZTR1 MACO1 MICAL3 MPP3 MRPL41
MUM1 NALF2 NDUFAF7 NOL10 NR1H2 PC PCDHB13 PER3 PIGL PITX2 PLCB3 PLD2 PMCHL1 PODNL1 PRRG4 PSG4 RASAL1 RHBDF2 RNF39 SENP7 SIRT6 SKI SLC44A1 SOAT2 SOX3
SPON2 SUZ12P1 TESC TET3 TLN1 TMEM121 TMEM158 TNFRSF14 TRIM36 TRMT13 TTBK2 UNC119 VAX2 VGF VPS11 XK XRCC3 ZCWPW1 ZNF280D ZNF430 ZNF611 ZNF652 ZNF804A ZSCAN26
